Organism: Mus musculus
Source: Enrichr library RNAseq Automatic GEO Signatures Mouse
Set type: genes differentially expressed between conditions of a GEO RNA-seq study

Up-regulated or higher (250):
Ccdc148, Tceal8, Mgat4c, Zdhhc15, Rps6ka6, 4930507D05Rik, Tpd52, Cldnd1, Pdcl3, Arxes2, Arxes1, Pts, Sec62, Ctnnal1, Tmsb10, Gria4, Pde1a, Cdkal1, Hmgcll1, Rdh12, Fam163a, Fkbp14, Tspan7, Nsg2, Yipf5,
Srd5a1, Bnip3, Arf4, Nrsn1, Celf4, Nipsnap3b, Kpna2rt, Gm8281, Zfp655, Smim14, Eif2s2, Gm3468, Slc25a23, Gpm6a, Stmn1, Zscan18, Tmem9b, Aldh9a1, Pcnp, Nim1k, Actr2, Sfr1, Wdsub1, Tsc22d4, Ctxn3,
Lgi1, Ube2n, Tceal9, Pfdn2, Zmym4, Pgrmc1, Smim17, Umad1, Plin2, Cetn3, Ptma, Gabpa, Tpd52l1, Fam3c, Cirbp, Med19, Gng10, Rbm7, Ids, Hmgn2, Sostdc1, Plpp4, Skp1, Trac, Rit2,
Snapin, Commd10, Araf, Krt1, Tnfaip8l3, Npl, Ube2d2a, Negr1, Tmem47, Tiprl, Ccdc174, Nucb2, Sgtb, Aldh1a2, Zwint, Tmx1, Txnl4b, Fhad1, Lrrc74b, Arln, Cyb5b, Gjd2, Pcnx4, Nap1l5, Gm15387,
Vsnl1, Gap43, Eid1, Lratd1, Tmed9, Ccdc40, Inpp5f, Aif1, Hbegf, Rab5b, Rgs14, Atp4a, Gca, Dus4l, Slc43a3, Fhl1, Tunar, Ptges3, Cxcl14, Srsf12, Stam2, Stau2, Sdccag8, Slc9a2, Fbxo16,
Enpp6, Calb2, Htr1a, Kcnj16, Selenok, Zfp449, Atp1b2, Luzp2, Tafa2, Jpt2, 1500011B03Rik, Stx7, Tcp11, Mpped1, Selenof, Ndrg2, Arl6ip1, Tlcd1, Lmbr1, Ube2b, Gpx3, Ctxn1, C1d, Sub1, Dbr1,
Cetn2, Gabra4, Sprn, Slc13a4, Gng2, Mcub, Prrt2, 1700025G04Rik, Myh7, Tmie, Nxt2, Ccdc181, Prrg3, Lmo3, Ncald, Vamp2, Ugdh, Iqcg, Lypd6, Cacng5, Ankra2, Gatm, Tyrobp, Cplx2, Esm1,
Pkia, Atf2, Nnat, Bex4, Folh1, Gm3752, Vbp1, Spata31f1c, Dnajc12, Tmem114, Laptm4a, Uros, Cab39l, Ubxn10, Sumo2, Vcf2, Nkx2-2, Morf4l2, Nudt11, Mrap2, Tmem254, Tram1, Heyl, Fbxo36, Snca,
Lfng, Serpinb1b, Marf1, Pitpnb, Terf1, Cstf3, Stmn4, Mrc2, Slc29a1, Morf4l1, Zfp51, Stx4a, Lrrc34, Eif4g2, Hsbp1, Carhsp1, Sptssa, Pea15a, Fam149a, Spcs2, Gpr85, Pnma1, Tmsb4x, Cmtr2, Gm3739,
Ywhae, Zmat2, Smim30, Rraga, Gm3002, Egf, Mal2, Echdc1, Cav2, Abi3, Nfe2l3, Pnp, H2-Aa, Vopp1, Hpca, Csgalnact2, Synpr, Gabrg1, Rab27b, Tusc3, Rnf227, Fxyd6, Dnaaf19, Akap5, Marchf1

Down-regulated or lower (250):
AC125149.3, Acly, Aco2, Acvr2b, Adamts16, Adamtsl5, Adcy8, Ankrd16, Ankrd52, Anxa6, Apc2, Apobec3, Apol8, Arhgap25, Arhgef33, Arid1b, Asb18, Atg7, Atxn7, Bahcc1, Bcor, Bhlha15, Bhlhe41, Cables2, Cabp7,
Calca, Capg, Capn1, Carnmt1, Cars2, Cd248, Cdh22, Cela1, Cerk, Cgnl1, Chat, Cntrl, Col11a2, Colq, Coro6, Csf2rb, Cspg4, Cytip, Dgkz, Dnmt1, Dusp1, Dync1h1, Dysf, E2f1, E2f2,
Ecel1, Eif4ebp2, Eif4g3, Esrra, Esyt1, Eya2, Fam131c, Fam222b, Fbxl18, Fbxo34, Fgf18, Fndc10, Fndc4, Frem2, Ftl1-ps1, Furin, Fut1, Gal, Gimap1, Gins2, Glcci1, Gm10709, Gm13394, Gm14165, Gm14403,
Gm15280, Gm15772, Gm38393, Gm6728, Gm7332, Gm8199, Gm8730, Gm9625, Gpc1, Grin3b, Hadha, Haspin, Hcn1, Heatr1, Hhatl, Hpn, Iffo2, Ighg1, Ighg2b, Ighg2c, Ighv1-64, Ighv1-84, Igkc, Igkv12-41, Igkv3-12,
Igkv6-32, Iglc3, Ikzf4, Il10rb, Inhbb, Ino80, Inpp5j, Ints1, Iqsec2, Irf4, Isoc1, Itga5, Itpka, Jag2, Jchain, Kcnc3, Kcng4, Kcnk3, Kcnn1, Kcnn4, Lamb2, Larp1, Lgals1, Lgi3, Lhx3,
Lingo4, Lrrc38, Ltbp1, Ltf, Luzp1, Ly6c1, Ly6c2, Map3k3, Map3k9, Map4k2, Mapkapk2, Mcam, Mcm10, Mdn1, Mknk2, Mybl2, Myh9, Myo18a, Mzb1, Napsa, Nat8l, Nckap5l, Ncor2, Necab3, Nefh,
Nefl, Nefm, Nes, Nfkb1, Nherf2, Nos1ap, Nr2c2, Nrtn, Nuggc, Nup98, Ocln, Ogdhl, Pcnx2, Pde4a, Pgap6, Phf10, Phox2b, Pik3cd, Pim1, Pip5kl1, Plekha6, Plxna4, Pou2af1, Ppargc1b, Ppm1j,
Ppp1r12c, Ppp1r14b, Ppp3cc, Pptc7, Prdm13, Prpf8, Prph, Prr12, Prrc2b, Pskh1, Tns1, Rai1, Relb, Rimkla, RP23-416J8.1, RP24-560O24.2, Rph3a, Rpl10a, Rpl3-ps1, Rplp0-ps1, Rps18-ps6, Rps2-ps10, Rps3a2, Sarm1, Sbk1,
Scaf11, Scn1b, Scn8a, Scrt2, Scyl1, Shroom3, Sidt2, Slc10a3, Slc18a1, Slc18a3, Slc20a1, Slc29a4, Slc45a4, Slco1c1, Slfn10, Slit3, Slpi, Smagp, Smarca4, Sntb2, Son, Sp140l2, Spc24, Stil, Sting1,
Sv2c, Tcf23, Tdg-ps, Tdg-ps2, Tesc, Timeless, Tln2, Tmem229b, Tnfrsf12a, Tnfrsf13b, Tnrc18, Tpcn2, Trim16, Tsen54, Ttbk1, Tuba1c, Ube2o, Ubr4, Vdr, Vwa7, Wsb2-ps, Ybx3, Yeats2, Zfp599, Znf41-ps

Gene set: Excitatory Perioculomotor Non-Rem Sleep GSE124681 1
Study: GSE124681
